# Nitrazepam

Organism: Homo sapiens
Source: Enrichr library LINCS L1000 Chem Pert Consensus Sigs
Set type: genes differentially expressed after treatment with a drug or compound
Resource: https://maayanlab.cloud/sigcom-lincs/#/Download

Up-regulated or higher (247):
ABCA8, ADAMTS1, ADAMTSL3, ADCY1, ADCY7, ADGRA2, ADGRL2, ADH5, ADRA2A, AHR, AKAP12, AKR1B10, AKR1C1, AKR1C2, AKR1C3, ALDH1A2, AMMECR1, ANK2, ANK3, ANKRD27, AOC1, ARID5B, ARMCX1, ARPC1A, ATP1A1,
ATP2A2, ATXN1, BAZ2B, BEX1, BST2, C2CD5, C3, C7, CA12, CARHSP1, CASD1, CAT, CD200, CDH2, CDH6, CDKN1C, CEBPZ, CEMIP, CFI, CH25H, CHRDL1, CHST2, CILP, CLEC3B, CLTB,
CLU, COG7, COL14A1, COL18A1, COL21A1, COL4A5, COLEC11, CROT, CTSC, CTSH, CX3CR1, CXCL12, CXCL14, CYP4B1, DACT1, DCLK1, DEFB1, DLC1, DLG5, DLK1, DMD, DNAJC12, DOCK10, DPYD, DPYSL2,
DZIP1, EGR3, EIF5A, ENPP2, ERBB3, EVI5, F2RL1, FAM3C, FBLN1, FBXO34, FCGBP, FGG, FLRT3, FMO1, FRY, FSTL1, FUT8, FZD10, GEM, GNAI1, GOLGA8H, GPM6B, GSTM3, GULP1, HAL,
HDAC9, HLA-DPA1, HLTF, HOMER1, HSPA8, ID1, ID4, IFITM1, IFITM2, IGF1, IGF2BP3, IGFBP4, IGFBP5, IKZF1, IL6, ITGA4, ITIH5, JPT1, JRKL, KANK2, KAZN, LAMA2, LAMA4, LAMB1, LAMC1,
LAMP5, LAPTM4B, LDB2, LGALS3BP, LHFPL6, LIF, LRIF1, LRRC17, LRRC8D, MAN1C1, MAP2K6, MAPKAPK3, MATN2, MBNL2, MBP, MEIS1, MFAP4, MGP, MRE11, MTMR2, MX2, NACAD, NAMPT, NAP1L3, NAV3,
NCAM1, NEFM, NFASC, NID1, NID2, NR2F1, NR2F6, NREP, NRIP1, NUP85, OGN, OLFM1, OPN3, PAK1, PCNX4, PDE1A, PDGFD, PDGFRA, PDGFRB, PDZD8, PEBP1, PEG10, PEG3, PELI2, PHTF2,
PIEZO2, PLAC8, PLAGL1, PLAT, PLCB1, PLSCR4, PNMA1, PNMA2, POLG2, POLR2I, PRKDC, PRNP, PRPF4, PRUNE2, PSMB8, PTGER4, PTGIS, PTPRE, PWP1, RAB40B, RAI2, RCAN2, RECK, RGS4, RGS5,
RNF144A, RNF167, S100A7, SACS, SCG2, SCG5, SCNN1A, SEC23A, SELENOP, SERPINE2, SETBP1, SFRP1, SGCE, SLC35G2, SLC39A4, SLIT2, SLPI, SLURP1, SPAG16, SPART, SPINK1, SPTSSA, SRPX, STAR, STC1,
STMN2, STT3A, SYBU, TAF1D, TBCB, TCF4, TFPI, TGFA, THBS2, TLE4, TMX4, TNKS, TOP1, TSPAN7, TUBA1A, TXLNA, UBE3B, UGCG, YWHAB, ZCCHC24, ZEB2, ZFPM2

Down-regulated or lower (249):
SCD, ZNF185, UBE2D3, MAGEA3, INHBA, CDC50A, ETNPPL, HOXB7, NPL, POLR1C, SEC14L1, NEK2, CD8A, CYP27B1, NQO2, ABHD2, CDK5RAP3, CTSS, RGL2, GPNMB, SPON1, ERG, TMEM204, CXCL10, ACOT13,
HECA, MERTK, SLC31A2, CXCL11, PLA2G7, CHRM3, EIF1AY, SLC2A5, CXCL9, LHFPL2, TXNIP, TYROBP, ANXA3, ITPR3, PBK, MAP3K7CL, CCN2, FOXM1, CPA3, TPD52, KRT15, IFI30, MT1F, TPP1, MMP11,
TCN1, CIAO3, IL13RA1, NUDT9, SULF1, MYBL1, GABRB1, MNDA, LYZ, NUSAP1, BCL2A1, ADCY2, BRINP3, ELANE, IPO13, OXA1L, IFRD2, SAT1, ALDH1A1, KIF20A, CCNC, ADIRF, RGCC, CSRP1, CLC,
CHN1, CDCA3, GNA15, SF3A2, HSD17B6, MMP12, KLK2, CTSK, POSTN, CD40, FN1, SNX10, PDE8B, FAM107A, DCSTAMP, ATF5, MT1E, DNASE1L1, RSL1D1, RAB32, NCF2, CEP55, MMP9, EFNB2, FCER1G,
PIEZO1, SLC17A3, YTHDF1, NR1H3, PMEPA1, HEBP2, MAP7, ABLIM1, INSIG1, TPD52L1, GSTO1, TMEM158, ZNF586, CCN1, HBD, PERP, UAP1, COL11A1, HMGCS2, TIMP3, RBM34, C5AR1, ALDH1L1, CHI3L1, SOD2,
CD163, S100A12, FCGR3B, SERPINB5, ALOX5, VEGFA, TMSB15A, ISOC1, LAPTM5, HMG20B, CD52, SH3BGRL3, QDPR, PSMD2, TFEC, STK26, SAP30, CRISP3, ECM1, GLUL, MKNK1, NNMT, ALOX15B, RAB13, PTTG1IP,
BGN, FGFR3, CAMP, NKX3-1, PPBP, MLF2, SCRG1, TGFB1, AZGP1, SERPINB1, LUM, PC, ISG20, CLEC5A, MT1HL1, KIAA0753, KDM5D, FBP1, NEBL, ACD, PAN2, MSMB, TDP2, HACD3, ZNF589,
SGK1, QPCT, STX3, LRRC15, SERPINA3, KCNN3, CXCL5, TBX3, S100P, CUX2, KRT5, SPON2, KCNN4, TMEM100, MT1M, LTF, MT1G, GRN, COMT, PAPSS1, GMPR, ATF3, SPOCK1, S100A8, COMP,
MAPKAPK5, CCDC86, MT1X, ACP5, TM9SF3, FPR1, SLCO4A1, ALDH5A1, VAMP3, PAGE4, HSD11B1, LIMS1, MYO5C, BAALC, ITGA6, VPS72, IFNGR1, COL10A1, DOCK4, TNFAIP6, SLC1A1, GREM1, F5, DXO, PPFIA1,
PXDC1, SLC7A7, ADM, CD14, KANK1, CTSZ, CAV1, TXNL4B, CEACAM8, SIM2, NOP2, RIN2, BMX, FPR3, HSP90AA1, MT1H, HBB, VSIG4, TPBG, CD9, AQP9, TFF1, CEACAM6, CRK
